Organism: Homo sapiens
Source: Enrichr library FANTOM6 lncRNA KD DEGs
Set type: genes differentially expressed after knockdown, knockout, mutation or overexpression of the named gene
Resource: https://fantom.gsc.riken.jp/6/

Up-regulated or higher (9):
- CPA4 (carboxypeptidase A4)
- RPL35P1 (ribosomal protein L35 pseudogene 1)
- LOC124904154 (uncharacterized LOC124904154)
- NRG1 (neuregulin 1)
- S1PR1 (sphingosine-1-phosphate receptor 1)
- MMP3 (matrix metallopeptidase 3)
- GPRC5A (G protein-coupled receptor class C group 5 member A)
- PKIA (cAMP-dependent protein kinase inhibitor alpha)
- ARHGAP29 (Rho GTPase activating protein 29)

Down-regulated or lower (22):
ATM, BDKRB2, CEMIP, COL15A1, DAB1, FKBP9, GREM2, KCNJ2, KIF26B, LTBP4, MAGEH1, MAP3K5, MXRA5, PDGFRB, SLC38A4, STC2, TBC1D8, THBS1, THBS2, TMEM119, TMEM198B, WFDC1

Gene set: EMX2OS-ASO_G0229847_01-DEGs
